GSE178340 5 V 6 CARFILZOMIB HUMAN
Homo sapiens, Enrichr library RummaGEO DrugPerturbations 2025

Study: GSE178340
Set type: genes differentially expressed after treatment with a drug or compound
Resource: https://rummageo.com/

Up-regulated or higher (293):
MYO5A CPEB3 ARPC2 SDE2 ARLN PSMB4 EEF1A1 TFAP2C KLF2 ANXA6 SURF4 TNFRSF17 MYBBP1A SELENOP RPS3 PACS1 PPA1 ENC1 IGFBP3 ATM PSMD2 SLC7A11 RNF10 SLC25A20 ARHGAP9
UNC13B ITGB7 RASSF2 B4GALNT1 BTN3A1 APOL3 TMEM178B UBXN4 PRDM1 CSDE1 ZNF3 RAC2 ECPAS TMCC2 MYO6 RNF207 RPS17 RPL17-C18orf32 ST3GAL1 PHACTR1 CTSD JAG1 RPL23 PCDHB16 SLC9A9
RSL24D1 NDUFB4 ARHGEF2 RPS2 DENND2C NUP210 RPS27A BTN2A2 RUVBL1 SSR1 UBE2J1 TRIM31 CEND1 GBP4 SF3B2 STK17A ATP6V1G1 SERINC2 EEF1B2 ACSS1 KLHL24 LEFTY2 TMEM135 LZTFL1 RAB24
CABLES1 ACACA RPS11 CCDC69 TMEM255A PSME4 CPEB4 TDO2 AQP3 FAM117A PDE7A KCNH4 PSMA6 MFNG ECM2 HSPD1 ASNS BTN3A2 ERP29 DPEP2 ECHDC3 MAP3K5 ATP6V1A PDP2 UBE2L6
PPFIBP2 RPS16 LCA5 TMEM259 PSMD11 RPS8 MARCHF5 FBXO25 RPLP0 CBX6 ITFG1 RPL7 LASP1 ZC3H12A PSMD14 NSFL1C PRICKLE2 B2M ACSM5 RABGAP1L RPL13A TNFRSF13B NOTCH2NLB RPL4 HSD17B12
RPS23 RPS15A TPM2 TRRAP ARHGEF12 EIF4B TMT1A OAS2 SNCAIP REXO2 SFTPA2 LIMD1 RETREG3 MAP3K14 COLEC11 YARS1 ZNF740 MB21D2 PDCD4 SEC11C PSMB7 LTAP1 CIROP HSPA5 SCD
APOL2 PPP3CC NXPE3 FLNB MAP3K1 RPL11 ACADVL MSN UBE2G1 WHRN NIPAL3 OAS3 APOBEC3B ATP6V0A1 ATP13A2 MAGEB10 MYC RPL19 HSPA9 PLA2G15 HMGN3 RPS19 ABCB1 CEACAM1 OAS1
HAPLN3 NHERF1 PSMB2 UAP1 RIOX2 SDC1 NAP1L1 RASSF3 ATOSB ISCU NUGGC TPT1 MAPKAPK2 BACH2 UCHL1 WARS1 GOLM1 CCNC UBE2E1 RPL3 RPL6 CYP2B6 CYP26A1 MAN1A1 FKBP11
CRYBB1 MEF2D CIB1 EIF3G ARF4 NFKBIE PRKACB DLG1 DUSP5 SLC12A4 CAPZA1 UBC GALNT2 GALM SMAD7 GNAS ARF1 MZB1 PTEN FBXO32 PSMD3 CD38 TPD52 SMCHD1 APOL1
SRXN1 NIBAN1 RPL14 RACK1 IRF1 ITGA3 INSIG1 BCL2 MXI1 INPP4A PRELID1 ARIH2 CTSZ HTR4 IBTK LDLR IARS1 CCDC117 LITAF RNF187 NAPSA KDELR1 RPS25 DESI2 TNIP1
SULF2 EEF2 KLHL21 RPL37 VHL EPRS1 C6orf52 MAF SRPRB KLHL6 B4GALT3 RPL27 PLEK EHBP1L1 NOL6 RPS27 PPP1R15A ERAP2 GARS1 CLPTM1L RPS18 GNPDA1 VPREB1 DPEP3 AGPAT5
AAK1 LMAN1 IRAK2 LPXN SPECC1 EDEM3 APOBEC3C SLC71A1 EIF2AK1 SREBF1 GSTP1 LOC112694756 CTSO ARK2N DDIT4 RPL26 SRI ZFAND5

Down-regulated or lower (301):
SUB1, ITGA6, PNRC2, LDLRAD4, CD9, ZNF117, PBXIP1, DEK, CCND2, CDK2, ANO6, CBX5, PDXK, ARL6IP1, NCAPD2, TFDP1, POLE, ADA2, E2F7, PTCHD1, MCMBP, RB1, CPB1, CENPF, FAM135B,
SVIP, TBL1XR1, SEPTIN10, TMPO, SLAMF7, KIF14, MACC1, WDR90, MCM4, SPRED2, CD28, EXO1, FEN1, E2F8, MGAM2, MAN1C1, FAT1, CFH, HIPK1, SSRP1, CDC6, RAB11FIP1, MTMR10, CALM1, ITGA8,
MTCL1, OSBPL1A, TOPBP1, DOK3, SPARC, HMCES, PDIA6, KIF15, TPM3, PRRT4, SIMC1, STMN1, QPCT, BUB1, BCL2L1, SULF1, ECT2, RAB36, SLFN11, GEN1, GNB5, SOX2, TSPAN7, MCM3, MCM6,
PCP4, DNAJC13, DUT, MARCKS, NUSAP1, ARR3, C3orf52, RGS2, PRKD3, HNRNPUL1, ST3GAL5, TCAF1, ITGA4, SLFN13, FKBP5, BARD1, RRBP1, NCAPD3, SEPTIN11, TOP2A, NNT, NASP, KCNH8, SNTB2, NAMPT,
H3-3B, PCNA, RASGRP3, ORC6, MAN2A1, RGS1, CENPE, CBLN2, GFPT1, PAQR4, TYMS, KIAA0930, CCL3, ADAM10, PTPRD, ACER3, CADM1, STK17B, KIF20B, MALT1, ZNF107, MCM7, CLSPN, ANKRD12, TJP2,
SF3B4, TEX9, PLXNC1, PDE7B, RAB33B, VIM, DPY19L1, ST3GAL6, GYG1, CYB5R3, PHF19, DNAJC10, CCNB1, ITPR3, HOOK1, CCNA2, ACTR2, MOB1A, MED13L, SMC1A, MGAT5, PTMA, FIGNL1, ADCY1, GPATCH11,
ATAD2, IQGAP1, ARHGAP11A, UGT2B17, GRN, PTBP1, ASPM, PCM1, DPYSL2, KHSRP, LAPTM5, SEMA5A, FAM111A, MKI67, RUBCN, MTA2, ZNF275, CAV2, ITM2C, BRCA1, RAB3B, HELLS, SMC5, IRF4, DSPP,
UNC93B1, TPM4, REEP1, KIF23, PPP1R16B, FN1, LDHA, CDK1, RAPGEF5, SPTBN1, LAMP5, CKAP2, TMOD1, CKAP5, FAM111B, CHD4, H2AZ1, IL6R, CELF2, STRBP, LMNB1, E2F2, CDK5RAP2, RRM2, SLAIN1,
TXNIP, CCKBR, TMCC3, PXMP2, TCF7L2, SOWAHC, C21orf91, DUSP4, SP3, POTEF, AKT1, TRIP13, CDV3, JPT2, NEMP1, TIMELESS, DEPTOR, SMARCA4, USP1, ST6GAL1, TUBB, SRSF10, GPRIN3, KPNA2, HP1BP3,
SPRING1, SMC4, RRM1, SLC2A3, SFT2D2, PTK2B, CHAF1A, SEPTIN6, TMSB4X, UHRF1, STK38L, SPAG5, SEL1L, HEMGN, MYO1D, MCUB, YWHAH, ENO2, CD48, SLC38A2, KIFC1, PTPRG, SEMA4A, HNRNPA2B1, CCNE1,
GLDC, LPCAT1, CREG1, GNAI1, FZD6, IL6ST, ATP1A4, TRAM2, TUBA1B, KCNQ1, TXNDC5, SGK1, DSCC1, HMGN2, DENND1B, CEP55, TNFAIP3, ATP8B2, NSD2, PCDH1, SCD5, RAD51D, SMC3, H3C7, HMGB2,
EMB, SATB1, TACC3, GTF2A1, EZH2, KLF6, SLC44A1, SAE1, DOCK4, ESCO2, DTL, RAD21, ANXA5, GAS6, JCHAIN, NPNT, CCM2, CLN6, CDK14, ITGB8, ZNF215, PCLAF, SLC25A21, MYBL2, NUCKS1,
PDPK1
